Organism: Homo sapiens
Source: Enrichr library RummaGEO DrugPerturbations 2025
Set type: genes differentially expressed after treatment with a drug or compound
Resource: https://rummageo.com/

Up-regulated or higher (35):
STAB2, STK31, GBX2, ADAMTS6, ROBO2, AQP3, CNTN4, TOE1, EPPIN, IFFO2, FSCN3, H1-6, AXL, CRABP2, CD86, TIMP4, ARSJ, RAB11FIP1, RIBC2, TERF2, SLC7A13, FSTL3, MUC13, TREML1, CMA1,
PVR, KLF18, ABCB1, PRMT5, S100A14, METTL1, ACMSD, LAMP5, CDK5RAP1, SOWAHB

Down-regulated or lower (37):
- BCL2L11 (BCL2 like 11)
- LRATD1 (LRAT domain containing 1)
- IDI1 (isopentenyl-diphosphate delta isomerase 1)
- CEACAM5 (CEA cell adhesion molecule 5)
- CLDN22 (claudin 22)
- TPD52L1 (TPD52 like 1)
- CELF2 (CUGBP Elav-like family member 2)
- SQLE (squalene epoxidase)
- GREM2 (gremlin 2, DAN family BMP antagonist)
- RND2 (Rho family GTPase 2)
- ASPDH (aspartate dehydrogenase domain containing)
- SIM1 (SIM bHLH transcription factor 1)
- RNF183 (ring finger protein 183)
- SERINC5 (serine incorporator 5)
- NBDY (negative regulator of P-body association)
- LRIG3 (leucine rich repeats and immunoglobulin like domains 3)
- TMEM150C (transmembrane protein 150C)
- CRYBA4 (crystallin beta A4)
- TRPM1 (transient receptor potential cation channel subfamily M member 1)
- DEPTOR (DEP domain containing MTOR interacting protein)
- MFSD6 (major facilitator superfamily domain containing 6)
- SCD (stearoyl-CoA desaturase)
- NRXN3 (neurexin 3)
- RAB3IP (RAB3A interacting protein)
- MUSK (muscle associated receptor tyrosine kinase)
- ANG (angiogenin)
- KY (kyphoscoliosis peptidase)
- PCDHA3 (protocadherin alpha 3)
- ITGA6 (integrin subunit alpha 6)
- FBLL1 (fibrillarin like rRNA 2'-O-methyltransferase 1)
- RNASE4 (ribonuclease A family member 4)
- HMGCS1 (3-hydroxy-3-methylglutaryl-CoA synthase 1)
- ZSCAN1 (zinc finger and SCAN domain containing 1)
- SLC10A6 (solute carrier family 10 member 6)
- IQSEC3 (IQ motif and Sec7 domain ArfGEF 3)
- PROM1 (prominin 1)
- GNB5 (G protein subunit beta 5)

Gene set: GSE111247 11 V 12 TEMOZOLOMIDE HUMAN
Study: GSE111247
